Organism: Homo sapiens
Source: Harmonizome dataset CM4AI KOLF21J CRISPRi Gene Perturbation Atlas
Set type: gene perturbation
Association: gene-gene perturbation associations by differential expression of gene A following perturbation of gene B
Measurement: gene expression by RNA-seq

Increased expression (234):
POSTN, CCNB3, KCNK2, ACTL10, TKT, RGCC, GBA3, SPHKAP, HTR4, SERPINE1, SLC22A14, GPAT2, THSD8, GPR75, LPA, FAM186A, MRLN, BSND, TSGA13, DDN, CD163, IGFL2, SCN2B, CFHR3, SIX6,
HLF, RHOXF2B, PRTFDC1, BCAR3, SELPLG, SPOCK2, MAP3K7CL, COLEC10, IZUMO3, TMEM244, TM4SF4, SNX5, MFAP5, ALPK2, SPRR1B, BIRC3, UBE2U, TNFRSF9, ZSCAN21, NLRP10, SLC17A8, HORMAD1, RSPO3, SULT1A4, TMEM151A,
RGPD3, PNOC, MYBPC1, P4HA1, GJB4, TEF, TTN, HSD3B7, TCL1B, ANKK1, KRABD1, OTOS, MYO5A, MCHR2, RHCG, STX11, PKD2L1, TBC1D3L, ACSL5, ASB9, BMPR2, RNF183, DDC, ERVW-1, REELD1,
NOTCH2NLB, ARMH2, CFAP299, UBE2L5, CFAP107, DNAAF6, TEX55, PALS2, RTL9, ANGPTL8, GDF9, LRRC71, FMR1NB, VSX2, IRF5, KLHL33, OR2A25, HBA2, NSMCE1, SPAG16, TAS2R3, UCK2, SRL, SRF, IL31RA,
CATSPER3, STARD6, BLNK, OR6S1, SAA1, CLEC17A, TACR2, KLRF2, TLR8, TOP3B, SCRT1, TMEM237, HABP2, SPINK14, CCL27, SLC6A17, HOXD8, TPSB2, CPA2, THNSL1, MS4A1, PPP1R14C, P2RX2, SST, TBC1D10C,
KAZALD1, DGCR6, GAB4, SMKR1, OR56A4, EDN3, GP5, CST1, UBQLN2, BTNL2, PPP1R14B, KLK3, CHRNA1, CHRNA6, NKX6-1, SERPINB3, ESPNL, KRT39, CLEC18B, FKBP1C, CNGB1, HLA-DQB2, CRTAM, GPC4, PSG3,
BCL2L15, SAMD5, YY1AP1, ITGA8, FCRLB, CNBP, CTSS, SLC6A20, DAW1, LHX5, ART4, LBX2, POPDC2, IL33, MAGEC3, AMDHD1, TMPRSS13, ARGFX, IL10RA, CGA, MMRN1, CD80, BHMT2, ERC1, MYO1A,
MRC1, HMG20B, CLCF1, LGALS4, MEIG1, EIF3D, LAMP3, LLGL2, EPO, C5AR2, KRT17, FNDC1, LIMS1, C9orf57, ACSM4, TECRL, PALM, MYOM3, GGA2, RNF17, WNK3, HSBP1L1, HDIP1, EMP2, AMFR,
DMXL2, ATP10B, TAGLN2, H1-0, RUVBL1, UFSP2, DDX50, AHSG, SPECC1L, SRD5A1, APP, CALD1, MYC, DCTN6, SUN1, CD58, SMIM19, SHISA9, TFB2M, PPP2CA, RTN4, WDR1, DGUOK, PNMT, PPP1R13B,
USF1, DGKE, C11orf52, GINM1, PCDHA12, PPCDC, HELLS, SUSD1, C5orf24

Decreased expression (111):
ALG9 THSD1 IGSF22 IFI16 SPNS2 CD248 SLC16A8 ETS2 NLRP1 OSBPL6 GPR20 SHPK SLC16A9 GCSAM CLCN1 SLC22A9 PCDHGA12 SETD2 TNMD LYST SLC26A4 AP5S1 SMIM38 PAK5 TUBGCP5
TRPC1 SIM1 SLC2A9 APOBEC3H ITPRIP SAMD11 PHLDB3 SPDYE17 DIS3L2 DUSP29 OAS3 AKAP7 NDRG1 TGM2 PIAS4 PARP15 OPRK1 HSD17B13 SV2A KMO TULP2 GPRC6A KCNS3 NT5C1B NFKBIB
ABCA13 TMX1 KLK11 ANKS4B GJC2 CNR2 WBP2NL DAND5 MBOAT4 C14orf132 ASB8 RIBC2 CDHR2 ADCY3 VEZT ALPK1 SUV39H2 CLVS2 PARD6B SLC6A6 TPRA1 ARID3A KATNB1 KIF14 BIK
ST6GAL2 LYPD6 COG4 SMURF2 LONRF2 DTD2 STPG1 TSSK6 ETV1 SRSF3 SPARCL1 FIZ1 SLC16A11 CFD RFXANK MARCKS SMN2 CAMSAP1 CRLF2 NRN1L FAT2 IKZF2 ZNF397 ACP3 NUCB1
BBS1 RBM34 DDI2 SNX25 SAAL1 PCP4 NOAZFP PLEKHO2 TMEM43 MAP2K3 DHRS13

Gene list: S1PR5
sphingosine-1-phosphate receptor 5. The lysosphingolipid sphingosine 1-phosphate (S1P) regulates cell proliferation, apoptosis, motility, and neurite retraction. Its actions may be both intracellular as a second messenger and extracellular as a receptor ligand. S1P and the structurally related lysolipid mediator lysophosphatidic acid (LPA) signal cells through a set of G protein-coupled receptors known as EDG receptors. Some EDG receptors (e.g., EDG1; MIM 601974) are S1P receptors; others (e.g., EDG2; MIM 602282) are LPA receptors.[supplied by OMIM, Mar 2008] (NCBI Entrez Gene Database, 53637)
